Organism: Homo sapiens
Source: Enrichr library RNAseq Automatic GEO Signatures Human
Set type: genes differentially expressed between conditions of a GEO RNA-seq study

Up-regulated or higher (250):
STC2, FCER1G, EIF4EBP1, MTHFR, ORM1, GYPC, ALDH1L2, ADGRA2, GRN, PLEK, GRAMD4, MS4A14, CARS1, GOLGA2, NUPR1, MARS1, LCP2, LONP1, GPCPD1, YARS1, C1orf162, TMBIM1, HLA-A, MTHFD2, RABAC1,
STK40, STARD13, SLC15A3, BHLHE40, CLCN7, BCL3, CHI3L1, ASS1, ARMCX3, FXYD6, SNN, MAFG, HES1, RGS3, LYL1, UAP1L1, TRIB3, PHGDH, FLCN, TTC39B, SUN2, BIN2, HERPUD1, TMC8, RENBP,
SMIM29, KDM6B, COL7A1, PPM1M, PFKFB4, PDE7A, ZBED3, BBC3, NSMAF, RAB32, GPNMB, CD209, FERMT3, INHBE, ITGB2, KCNK6, FCGR1BP, TNFAIP2, UBC, PSAP, AJUBA, FAM43A, MS4A7, ALAS1, GRB10,
LPO, HSPA5, C2, GMPPA, SLC39A7, NEU1, RNF41, CTD-2545G14.7, AGT, ARF4, IRF2BP2, AMDHD2, DRAM2, PGPEP1, SLC7A11, PSAT1, KLHDC7B, FYN, HCK, LSS, DNASE2, AGA, LRRC75A, MED8, REPIN1,
DUSP3, LINC03040, PLD3, RNF130, ATP6AP1, ICAM1, SAT2, SYVN1, MAGED2, SLC7A7, WBP2, AARS1, MVD, ARAP1, RPS6KA2, KCNG1, TPT1, ZFAND3, ASNS, CBS, HS1BP3, SNHG32, AGRN, CAPG, TGFBR1,
TMT1B, VSIR, RSL24D1, ABHD17C, FTL, RNF145, RAB1A, ATF5, HYOU1, ST3GAL6, P2RX4, FTH1, CTSB, NFKB2, SEC24D, CHPF2, TOM1, DDAH2, SDCBP, SLC37A2, METRNL, STX3, ERO1B, TMEM39A, HPCAL1,
COL9A2, HEXA, LRATD2, TSC22D3, DENND2D, SERPINF1, SLC17A5, CD63, SLC25A6, ASAH1, ATF4, LAIR1, PPARD, PRPSAP1, HLA-B, SQSTM1, SESN2, HPS1, MLST8, UBE2L6, STAT2, CHAC1, GM2A, CEBPA, TMSB4X,
TMEM263, ANKRD10, IER2, SYTL1, SETDB2, DDIT3, VEGFA, SARS1, CSTB, SMARCD3, GRINA, MGLL, SLC3A2, WARS1, SH2D3C, DDIT4, MT2A, CTSH, EIF1, CTSS, CCPG1, PARP10, RRAGD, DPYSL2, S100P,
BNIP3L, CTSD, EEF2, VEGFB, CST7, AP5Z1, BRI3, TUBA1A, NXN, NOP53, MID1IP1, TGIF1, RNF187, JDP2, SLC7A5, CDK2AP2, SLC1A5, GARS1, LILRB4, XBP1, UBASH3B, CCDC9B, PPP1R15A, MAP1B, FLRT1,
MANBA, NPC2, COPG1, ADM2, TBC1D2, CEBPB, PPARG, OSCAR, MGST3, GAB2, S100A11, CD68, SLC1A4, VAT1, TPP1, BEST1, DHCR7, RNH1, CTSA, PLAU, ATP6V0A1, ITGAX, MGAT1, MT1X, TRPM4

Down-regulated or lower (250):
ABCE1, AC013461.1, ACP3, ADAMTS1, ADGRA3, ADSS2, AGPAT5, AKAP7, ALCAM, ALDH1B1, ANLN, ANP32E, ANXA1, ASF1B, ATAD2, ATAD5, BCLAF1, BLM, BMP8B, BRCA1, BRIP1, BRIX1, BUB1B, CASP8AP2, CCNA2,
CCNE1, CCNE2, CCNF, CCT2, CCT6A, CDC25A, CDC45, CDC6, CDC7, CDCA2, CDCA4, CDCA5, CDCA7, CDK1, CDK2, CEACAM6, CENPU, CHAF1A, CHAF1B, CHAMP1, CHEK1, CLSPN, CSE1L, CTPS1, CUL1,
DARS2, DDIAS, DDX21, DEK, DHFR, DNA2, DNAJC9, DSCC1, DTL, DUT, E2F2, E2F7, E2F8, EMB, ESCO2, EXO1, FABP5, FAM111A, FAM111B, FANCI, FBXO5, FEN1, FH, GAL, GBE1,
GFM1, GINS1, GINS2, GINS3, GINS4, HAT1, HELLS, HMGB1, HNRNPAB, HSD11B1, HSPA4L, IARS2, ICMT, INCENP, IPO11, JPT2, KIF11, KIF15, KIF23, KIFC1, KPNB1, LAS1L, LDHA, LIG1, LMNB1,
LYZ, MAD2L1, MASTL, MCM10, MCM2, MCM4, MCM5, MCM6, MCM7, MCM8, MELK, MKI67, MLC1, MS4A3, MSH2, MSH6, MT-ATP6, MT-ATP8, MT-CO1, MT-CO2, MT-CO3, MT-CYB, MT-ND1, MT-ND2, MT-ND3,
MT-ND4, MT-ND4L, MT-ND5, MT-ND6, MTATP6P1, MTHFD1, MTND2P28, MTND4P12, MYBL2, MYCBP, NAA50, NASP, NCAPD3, NCAPG, NCAPG2, NCAPH, NDC1, NEFH, NOC3L, NOL11, NOM1, NSD2, NUCLEOLIN, NUP155, NUP160,
NUSAP1, NXT2, ODC1, ORC1, OXCT1, PAICS, PAK1, PARP1, PBK, PCLAF, PCNA, PFAS, PGAM1, PIGW, PLK4, PM20D2, POLA1, POLD3, POLE2, POLQ, POLR1G, POP1, PRC1, PRKDC, PRLR,
PRPS1, PSME3, PUS7, RAD18, RAD54B, RAD54L, RBBP7, RBBP8, RBL1, RFC2, RFC3, RFC5, RFWD3, RPA1, RRM1, RRM2, RRP1B, S100A8, S100A9, SDHA, SERPINB2, SERPINB8, SESN3, SHCBP1, SKA3,
SKP2, SLAIN1, SLC43A3, SLC5A6, SMC1A, SMC2, SPAG5, SPC24, SPC25, SRPK1, SRSF1, SRSF10, SUPT16H, SVIP, TAF5, TCOF1, TDRD7, TEX15, TFDP1, TK1, TMEM106C, TMPO, TOPBP1, TRIM14, TRIP13,
TSR1, TTF2, TUBA4A, TUBB, TUBB4B, TUBB6, TUBG1, TXNIP, TYMS, UCHL5, UHRF1, UNG, URB2, USP1, WDHD1, WDR3, WDR43, WDR76, WEE1, XRCC2, XRCC5, YWHAQ, ZGRF1, ZNF367, ZWINT

Gene set: High Throughput Thp-1 Monensin GSE130657 1
Study: GSE130657
